Gene list: metacycline-4143
Species: Homo sapiens
Database: Harmonizome dataset CMAP Signatures of Differentially Expressed Genes for Small Molecules
Set type: small molecule perturbation
Association: gene-small molecule associations by differential expression of gene following small molecule perturbation
Measurement: gene expression by microarray

Increased expression (98):
KANK1 COL10A1 ATP2B3 PILRA COL7A1 WNT2B SKP2 PTGER3 CHST1 GRK5 TDRD12 RAB40C CYP4A22 GNG13 TULP2 DVL2 GUCY1A2 FGF14 GNAO1 GFER FGF1 AFDN NR6A1 CTIF TRIM29
IMPG1 LILRB2 MCAM CDK2 SOD2 MS4A1 CXCR2 RAB6B MECOM GP2 COL4A3 PTPRB USP22 KDM4B IFNA5 OR2W1 ZER1 TEX13A COLGALT2 DMPK LINC00216 RETREG1 GDPD2 CLCA2 CARTPT
PAH PDLIM4 MTSS1 MAGEA8 TSC22D2 SLC10A1 MX1 SEZ6L UPK1A BCL11A CYP3A5 INSL3 AAGAB CLDN17 ZNF440 OR2H2 ZFPL1 ZNF44 RORA GFI1B CEACAM5 SH2D3A FOXE1 SYN2 IFNA10
SIPA1 DENND6B ERC2-IT1 NLRP3 BAZ2A TRPV6 PPP1R17 SATB2 SCNN1B GABRB1 FLI1 KRT23 ELP6 KLF13 GRIN2A AHSP TTC22 AQP6 LINC02249 LILRB3 CCL19 COL14A1 IRF8

Decreased expression (99):
- ZSWIM1 (zinc finger SWIM-type containing 1)
- MRPL41 (mitochondrial ribosomal protein L41)
- KCNK2 (potassium two pore domain channel subfamily K member 2)
- CUEDC1 (CUE domain containing 1)
- SLC16A6 (solute carrier family 16 member 6)
- SMPD2 (sphingomyelin phosphodiesterase 2)
- KLF3 (KLF transcription factor 3)
- TMEM121 (transmembrane protein 121)
- ACTG2 (actin gamma 2, smooth muscle)
- SEMA4A (semaphorin 4A)
- ZBTB6 (zinc finger and BTB domain containing 6)
- CBL (Cbl proto-oncogene)
- ZNF701 (zinc finger protein 701)
- HERC6 (HECT and RLD domain containing E3 ubiquitin protein ligase family member 6)
- CES3 (carboxylesterase 3)
- TAF4B (TATA-box binding protein associated factor 4b)
- NIPAL2 (NIPA like domain containing 2)
- ERN2 (endoplasmic reticulum to nucleus signaling 2)
- POMT2 (protein O-mannosyltransferase 2)
- HNRNPA3P1 (heterogeneous nuclear ribonucleoprotein A3 pseudogene 1)
- PARPBP (PARP1 binding protein)
- FURIN (furin, paired basic amino acid cleaving enzyme)
- CACNA2D2 (calcium voltage-gated channel auxiliary subunit alpha2delta 2)
- HERC5 (HECT and RLD domain containing E3 ubiquitin protein ligase 5)
- PILRB (paired immunoglobin like type 2 receptor beta)
- ABCA7 (ATP binding cassette subfamily A member 7)
- KLHL28 (kelch like family member 28)
- LY6G6C (lymphocyte antigen 6 family member G6C)
- FGD1 (FYVE, RhoGEF and PH domain containing 1)
- HROB (homologous recombination factor with OB-fold)
- HOXB2 (homeobox B2)
- RAC3 (Rac family small GTPase 3)
- CGA (glycoprotein hormones, alpha polypeptide)
- HDAC11 (histone deacetylase 11)
- DBF4B (DBF4B-CDC7 kinase regulatory subunit)
- SLC67A1-AS (SLC67A1 antisense RNA)
- RPAP1 (RNA polymerase II associated protein 1)
- BRAF (B-Raf proto-oncogene, serine/threonine kinase)
- FBXO2 (F-box protein 2)
- SLC52A1 (solute carrier family 52 member 1)
- TENT5C (terminal nucleotidyltransferase 5C)
- PCDHB13 (protocadherin beta 13)
- ZNF747 (zinc finger protein 747)
- ARID3B (AT-rich interaction domain 3B)
- HCAR3 (hydroxycarboxylic acid receptor 3)
- MTG1 (mitochondrial ribosome associated GTPase 1)
- ZDHHC11 (zDHHC palmitoyltransferase 11)
- PCDHB3 (protocadherin beta 3)
- NKX3-2 (NK3 homeobox 2)
- HPN (hepsin)
- NBEAL2 (neurobeachin like 2)
- RAD54L2 (RAD54 like 2)
- LRRC20 (leucine rich repeat containing 20)
- MXD3 (MAX dimerization protein 3)
- RHBG (Rh family B glycoprotein)
- ZCWPW1 (zinc finger CW-type and PWWP domain containing 1)
- TCN1 (transcobalamin 1)
- CAMK4 (calcium/calmodulin dependent protein kinase IV)
- TMEM158 (transmembrane protein 158)
- PIGN (phosphatidylinositol glycan anchor biosynthesis class N)
- CRIP1 (cysteine rich protein 1)
- ZNF750 (zinc finger protein 750)
- ACTL8 (actin like 8)
- SLC12A6 (solute carrier family 12 member 6)
- CRYBB2P1 (crystallin beta B2 pseudogene 1)
- NDOR1 (NADPH dependent diflavin oxidoreductase 1)
- PIK3R2 (phosphoinositide-3-kinase regulatory subunit 2)
- SEMA4D (semaphorin 4D)
- MTCP1 (mature T cell proliferation 1)
- KDM7A (lysine demethylase 7A)
- MOB3B (MOB kinase activator 3B)
- GAMT (guanidinoacetate N-methyltransferase)
- DCAF4 (DDB1 and CUL4 associated factor 4)
- KCNQ3 (potassium voltage-gated channel subfamily Q member 3)
- LINC03124 (long independently transcribed non-coding RNA 3124)
- AP1S1 (adaptor related protein complex 1 subunit sigma 1)
- MAP7D1 (MAP7 domain containing 1)
- GFI1 (growth factor independent 1 transcriptional repressor)
- ZNF787 (zinc finger protein 787)
- LONRF3 (LON peptidase N-terminal domain and ring finger 3)
- MEFV (MEFV innate immunity regulator, pyrin)
- CDC42EP1 (CDC42 effector protein 1)
- OLFML2A (olfactomedin like 2A)
- DDX54 (DEAD-box helicase 54)
- YIF1B (Yip1 interacting factor homolog B, membrane trafficking protein)
- MFSD11 (major facilitator superfamily domain containing 11)
- ADGRG2 (adhesion G protein-coupled receptor G2)
- NUDT18 (nudix hydrolase 18)
- TSPAN1 (tetraspanin 1)
- PCDHB8 (protocadherin beta 8)
- PTPN14 (protein tyrosine phosphatase non-receptor type 14)
- GADD45G (growth arrest and DNA damage inducible gamma)
- FADS2 (fatty acid desaturase 2)
- PLA2G3 (phospholipase A2 group III)
- RPS6KA4 (ribosomal protein S6 kinase A4)
- ZNF37BP (zinc finger protein 37B, pseudogene)
- CHKB (choline kinase beta)
- PRKCE (protein kinase C epsilon)
- SLC34A2 (solute carrier family 34 member 2)
